Organism: Homo sapiens
Source: Harmonizome dataset GEO Signatures of Differentially Expressed Genes for Kinase Perturbations
Set type: kinase perturbation
Association: gene-kinase associations by differential expression of gene following perturbation of kinase
Measurement: gene expression by microarray

Increased expression (300):
TXNDC15 TYSND1 SRP72 NEK3 SLC22A13 IL23R C7orf57 SV2C OTULIN LINC00102 SHMT1 SLC25A22 NTRK3 SUPT20H TUB PLA2R1 RPS26 LOC100630918 ZNF880 LOC101927273 WFDC10A SLC25A51 ZCCHC17 MROH7 CSN1S2AP
ZC3H12B PSME4 CCDC181 UGT2B4 PATE1 OMD SALL3 PDCD5 PEAK1 KIF1C ECHDC2 RHBDD1 TBX20 ARAP2 GABRA6 PALM2AKAP2 NETO1 SPG11 RGS1 LOC100506667 ZNF542P PLCD1 NOL4L IL17F MUSK
LOC100506457 LOC200830 SFPQ CHSY3 LRRC34 NUTM2B-AS1 GNAO1-AS1 PSMF1 TOX3 IQGAP3 IPCEF1 KCMF1 IL11 CLPS MYH7 FSTL1 DTX3 CKAP5 CYLC1 GRSF1 ODAPH SYTL3 MYOM1 DROSHA FBXW2
TNIP3 PGM2 TLR3 SDHAP1 ZSCAN25 FMR1NB GARNL3 INSM1 NOP16 CDC16 CLRN1 LRRFIP2 RRS1-DT RORA UBE4A BLZF1 KRTAP1-5 PDE8A MEAK7 SYCE3 STXBP5L LINC01091 NUP85 ALOX15B ENOX2
ZFP62 TMEM132D LGALS8 GLIPR1L1 FBLN1 MYF5 METTL1 PPIA SMARCD2 ADGRB3 ARHGEF12 CNN3 DEUP1 VCP ZNF660 DNAJB11 HARS1 DDX47 GNAI3 PLCD4 XPO4 PCDHB8 SPATA31F1 PPP1R14D ARID3B
CXCR2 PARS2 GCM1 LOC101927310 LOC101928700 NRROS DRC3 MAP2K5 RILPL1 NLGN2 RBMS3 SLC35G1 SHROOM4 TUBA4A MRPS11 DEFB118 MRPL3 MACF1 CNPY1 GH2 TRIM35 SNTG2 ZSCAN12P1 SAMD5 FOXA3
TEX38 LOC101928525 VWA1 IL1RN SEPHS1 FOXC2 PCDH20 GALR1 PDCD2 ZNF333 NPW CER1 ADGRG6 DDX41 MRTFA TOMM70 ASB4 TRMT44 SAMD12 FGF7 RAB34 PREP MTFR1 ENAH CALD1
GAPVD1 OR10D3 ZNF568 MTMR10 QRSL1 LY75 FAM50A KHK BAIAP2L1 SSH2 DCAF4L2 OTUD7A NDUFB8 EVA1C TAF1B CDK5RAP2 LINC01029 HLA-DPA1 KCNJ2 ZNF839 APEX1 LINC00301 GREM2 LOC100506827 SHC1P1
LRRC40 SPDYA OLFM4 NPR2 S100B SLC40A1 CERNA1 NSUN2 VSIG10 TIMM10B ANO10 CELSR3 METTL5 SON LOC100507165 SLC25A3 TGM2 SLC22A23 MS4A6A MAGEA10 RIC8A HSD17B12 LOC285000 DBI LIX1
MYRIP IGH ADARB1 TMEM200A EFHC2 LHFPL5 LOC728114 LOC101929123 CCNYL2 IDH1 LOC645261 CUTC MT1M WDR82 CYP2C9 SDHA CASC3 KRT32 MTMR9 KIRREL2 LOC101929144 ATP1B2 PIANP PMCHL2 MAP3K12
CALCRL LOC93444 GPATCH1 RBSN ATP10A OR5E1P NTM GDA PPARA NALF1-IT1 DNAJC24 LSMEM2 ADAD1 ARMCX5 ZNF212 XPNPEP1 LEFTY2 LPIN2 TNK1 GRID1-AS1 SH3TC2 SERPINE2 ERVFRD-1 PLCXD1 CASK
AXDND1 C5orf58 NSUN7 RPS20 WFDC11 ABCA13 ADPRHL1 PDE4DIP ABCA8 OR2B3 LOC400590 INTS7 RHEX ABHD12B TBX5-AS1 TRAF7 DENND10 ANXA3 CES4A PAPPA2 LOC284561 DUSP23 LOC647070 VPS53 UBR3

Decreased expression (300):
TYRO3P, SNX32, FOXP2, LOC285889, LY6D, NLRP5, ANKRD44, SLC4A10, POM121L12, CXCR1, CBFA2T2, DHRS9, SCRG1, DRD2, LARGE-AS1, ST7-AS2, ATE1, APCDD1L-DT, IGHMBP2, POU6F2, RAB30-DT, AKAP14, TNR, RHOXF1, LOC729732,
WWP2, LOC100130264, SPATA6, IGF2BP3, ADAM29, LOC643201, FAXC, ART5, CFAP91, STXBP6, FAM13A, KLHL27, CASC2, LOC101929504, LINC00851, CPED1, CCAR1, SLC7A3, FLJ25758, KRT33B, LOC440028, ODAM, SREK1, IGKV1-5, DCAF4L1,
LGALS4, LOC653602, SHOX2, VWA8-AS1, CDC14B, C1orf115, RPS3, SCN9A, CEACAM4, LOC101929550, CRMA, ABTB3, MTMR7, LINC01561, AKAP8L, ACBD5, MOSPD2, TTC3, RDH13, ZNF425, LOC729164, SPNS1, AKAP12, KRAS, ZNF837,
LOC100128185, SMCP, SMIM10, UFL1, VIM, LOC100288490, MBTPS2, SST, TRAF1, ZNF721, TIPARP-AS1, RBBP6, EIF4A1, CSNK1G3, LINC00470, SOX10, TEX26, ERH, IGFBP7-AS1, TCF20, KMT2A, RSF1, TMCO5A, ZNF397, LOC101927416,
C3orf80, LINC00838, ARL9, LOC388456, LOC100507065, PCP2, ETNPPL, NPY2R, NDEL1, PPM1A, LOC388780, PLEKHA8P1, NUMBL, ZNF586, ANKUB1, PLEKHO1, SPATA16, SH2D3C, CXCL17, MED31, LOC101929073, FHAD1, LOC100505851, KCNH5, TMEM106A,
RASAL2, PARD3B, EOLA2, PHF23, LOC101928043, PITRM1-AS1, B4GALNT3, SEL1L2, BRAF, GDF15, NADK, MYLK, PNLIPRP2, TMEM94, LOC283693, HTR1B, MFAP5, FNDC9, ELFN2, PLEKHB2, HOATZ, SMC5, RO60, TAGLN2, POPDC3,
ZNF438, RESF1, CSF1R, ZNF396, NTF3, STKLD1, EXOSC6, MBD3L1, LOC339803, FAM3C, RUNDC3A, SLC43A3, KRTAP2-3, NSG1, MIR17HG, RGS5, PCDHB15, SACS-AS1, LOC728073, DLX4, GSN-AS1, TMEM105, EMP1, LY6H, PRSS33,
HDHD5, MGC4859, PPP1R27, LILRA6, DPPA5P4, LOC100289333, MPZL1, SNORA74A, TMEM145, SNORA65, VASH1, LOC101926915, BCORP1, KCNK17, NAA11, C6orf89, CBLL2, TRIM52, DDIT4L, UBL7, ARSB, RPL35A, EIF4G2, ZMYND10, PCDHGC3,
LOC100128993, LINC01089, SLC2A9, A2ML1, OPA3, ICA1L, PDPN, GALE, INSC, MAPDA, TMEM108-AS1, AP2M1, ATP6AP1L, LOC389199, EGFLAM-AS2, LOC101927151, RSPH4A, OSBPL6, YIPF2, FGF4, BUB1, RNF168, WEE2-AS1, CDC27, GPATCH2L,
FAM184B, GML, DCT, FLJ34521, SRGAP3, GFRA4, PIGR, JUND, GRK2, CDH5, ZEB1, FAM20A, NOC2L, H2AC17, INPPL1, RAPGEF1, N4BP2L1, LMNTD2, SMARCC1, C9orf43, GIPC3, SGSM1, EOLA1, CCDC110, BBS5,
CNOT6L, REG1CP, DNAAF1, ERCC6L2-AS1, GPR137, TMEM91, LOC100507351, TNNI3, CIMAP3, CMPK1, IL17RD, RPA4, RLBP1, GPRC5D, TMBIM4, TNS2, BIN1, PLIN3, GRIA2, DCAF13, UCK1, CCDC186, SPOP, AKT2, KMT2C,
ZNF254, LOC100289090, CNOT7, CTH, PAX8, ZNF80, FKBP8, THOC2, LINC00328, PIEZO2, OR1J4, SH2B2, LILRB2, CRAMP1, TCL1A, ATAD3A, LAIR1, CEMIP, ADAMTS9-AS2, LINC01144, ZFY-AS1, EPS8L2, RUNX1T1, ZNF91, KIF21A

Gene list: MAPK14_knockdown_139_GSE31912
Study: GSE31912
Link: http://www.ncbi.nlm.nih.gov/geo/query/acc.cgi?acc=GSE31912
